Organism: Homo sapiens
Source: Enrichr library LINCS L1000 Chem Pert
Set type: genes differentially expressed after treatment with a drug or compound
Resource: https://clue.io/

Up-regulated or higher (61):
ADH5, AHR, ALMS1, ARID4A, ASB4, ASRGL1, ASS1, ATP2B3, ATXN10, B4GALT4, BTF3P11, C2CD5, CAPN9, CASP1, CCDC30, CCL18, CDC42, CMPK1, CPNE3, CYP2E1, DNMT1, ECHDC1, EZR, FBXO9, FUBP1,
GABRB3, GARRE1, GCLC, HSPA13, IMPG1, INTS9, ITGA8, ITM2B, KCNF1, KDELR2, L1TD1, LAMC3, LRTM1, NPEPL1, NPR1, NTRK2, OR2W1, OXA1L, PCLAF, PGAM1, PGRMC1, PKLR, PLXND1, PRKCI, REEP4,
RPA1, RREB1, SEC61A2, SFRP1, SNTB2, SYK, TNPO2, WNT7A, WSB2, YRDC, ZRSR2

Down-regulated or lower (56):
ABCE1, ADGRB3, ANK2, ANKRD12, ARHGEF6, ARID5B, ASGR2, ATP2A3, BICD2, BRCA2, CAD, CASKIN2, CASP10, CCNL2, CD24, CD58, CD81, CLN3, CPNE6, CSGALNACT2, CSNK1D, DNAH3, EIF4A1, EIF4EBP1, ENSA,
EP300, ETF1, FASTKD1, FN1, GINS2, GOLGA1, GRIN2C, GRIP2, GRM4, HLA-DRA, IDH2, INHBE, IPO7, KCND3, KDM4A, LMF2, LSM14A, MELK, METTL4, NMT1, NOC2L, NR2C2, NR2E1, PARP2, PTK2B,
RENBP, RPAP1, RTN3, TCEA2, TM4SF1, TMEM230

Gene set: CPC007 A549 6H-ncgc00183226-01-10.0
